CX-5461
Homo sapiens, Enrichr library LINCS L1000 Chem Pert Consensus Sigs

Set type: genes differentially expressed after treatment with a drug or compound
Resource: https://maayanlab.cloud/sigcom-lincs/#/Download

Up-regulated or higher (246):
MAP7, PYCARD, MT1H, ANXA4, RBKS, INPP1, PLA1A, SCAND1, KLF4, FAS, CTSC, AEN, SCD5, SH3BGRL3, HMGA2, NISCH, OAS2, IFIT1, NIPSNAP1, FHL2, HLA-DOB, STOM, TFF3, ZNF185, PARP12,
POLD4, ZMAT3, PTCH1, EPHB2, FOSB, ATP5MC1, TAP1, MAF, SPATA20, DNAJA3, TPP1, ITGA3, UQCR11, ANAPC13, IFI6, MYOF, SORBS3, MAGED2, PSMD14, UPK1B, ZMYND8, ANXA3, PRDX2, CST3, PLXNB1,
PCYOX1L, SLC2A10, OAS3, PLXNB2, TUBB6, SLC4A4, LRRN3, MYO6, VAMP8, PSMB8, MTCL1, DNM1L, PDGFA, FOXF1, TCIM, CXCL14, ERGIC3, S100A6, SERPINB5, PFKL, ALDOB, MDM2, NAV2, TGM2, GSN,
FOXE1, SERPINB6, BTG2, TSPAN1, DDX60, FXYD3, BANK1, TKTL1, ATP6V1D, MVP, CDKN2A, MT1M, CDKN1A, GSS, HLA-DMB, PLTP, IFT57, MX1, IRS1, CD93, MICALL1, TBX3, SFXN3, SESN1, ABAT,
KLK10, SPOCK1, LGALS1, HSPB1, DYNLT3, OSBPL10, RHOD, AP1S2, SLC30A1, EDN3, RSAD2, LGALS3BP, PLSCR3, OASL, GSTO1, TXNIP, COA3, COL2A1, IFI27, PLA2G2A, RFX5, S100A4, PLEK2, HTATIP2, APLP2,
HERC6, AGRN, PMEPA1, ITGA6, ABLIM1, APOL1, TRIM22, RETREG1, NIT2, SP110, AREG, ALDH1A3, FDXR, SAMHD1, MX2, SST, DUOX1, PREP, CES2, SOCS1, MT1G, SMC1A, RABEP2, GOT2, DLX2,
RNF128, PTPRN2, SMAD3, DNASE1L1, GPX3, DDB2, DGKA, CCND2, SEMA3B, NDUFB2, ATP10D, MT1F, FBN2, MT2A, TNFSF10, PLAT, SFRP1, ORAI3, MT1HL1, SYT17, TIGAR, COL4A1, TFF1, IFIT3, EIF5A,
LAMC2, MZT2A, TP53I3, FLRT3, EIF2S3, PON2, VCAN, LSM5, XPC, TPBG, TGFBI, L1CAM, MYL6B, LAMA5, ECI2, UQCC1, PHF11, F2RL1, ARNT2, FGFR3, PLAC8, ADAM19, ID1, NDUFB1, PDLIM4,
HSBP1, DHRS1, RAB38, BST2, EPHA2, CTSE, XAF1, TIMP1, ECM1, LPXN, KCNJ15, NR3C1, ZBED2, OAS1, SUCLG2, MMP1, GSTM3, FOSL1, DYNLRB1, EPS8L2, TNFRSF10B, COL7A1, MT1E, HIGD1A, RPS27L,
IL32, IVL, GSTP1, TRIAP1, STAT6, ZDHHC11, MSRB2, FERMT1, CXCL11, LAP3, S100A11, SLC22A5, COL4A2, EZR, GDF15, ISG15, AHNAK2, GPX1, MDFIC, ASCC3, COXFA4

Down-regulated or lower (246):
CLDN4, EIF4A3, RGS4, SNX7, PLCB1, GPM6B, YWHAH, RLF, S100P, DDX3Y, MB, SMCHD1, MMP8, DAPK1, FNBP1, COL6A1, CCN5, NDRG2, DEFA4, RNF144A, RAD21, CD84, GNAI1, MBP, PRKCB,
U2AF1, SLC7A11, AQP9, USP1, CHI3L2, RNF130, SCGB2A2, CDC42BPA, NAMPT, CLDN3, ATAD2, FCGR3B, PDGFRA, COL6A2, CHI3L1, FAM117A, ZNF331, GAS1, LEPR, FPR1, SIX2, TXNRD1, ENPP4, MEIS2, ASS1,
MAGEA3, DMXL2, EFHD1, G6PD, LTF, MSH6, HLF, MMP9, CSTA, NR1D2, LDB2, MTHFD2, CXCL5, SRD5A1, SOCS5, LCN2, FGG, BCAT1, CAMP, LMNB1, SMAD1, MLF1, C5AR1, ATP11B, LPIN1,
MCM6, TRIB3, SCG2, TCEAL9, TNFAIP6, ADH1B, UBE3A, PRKCA, TFRC, DLK1, PLPP3, RTN3, CDKN3, SLPI, KRT15, PHGDH, OSR2, AKR1C3, LBR, S100A9, ITGA8, VTCN1, TMEM158, KRT19, TBC1D15,
AZIN1, CDKN2C, FABP7, PCOLCE2, JMJD6, EPHX1, WT1, ECM2, PTN, FGFR4, SEMA4C, TIMP3, NUSAP1, GRB7, GABRP, ORM1, FTH1, PSAT1, CDC20, RIMS3, CLC, S100A7, STC2, A2M, AFP,
KDM5D, MYLK, MZB1, PADI2, CLDN8, ASNS, DBF4, CALML5, CX3CR1, MYT1L, TEX30, SLC31A1, SMC4, TRIB2, S100A8, PLXNC1, COL6A3, RADX, ATF4, AUTS2, PSIP1, MUC16, SELENOP, CEACAM8, SLC1A5,
PMP22, HP, PEG3, HEATR1, CHAC1, IER3IP1, PDLIM3, BPI, CACYBP, CRABP2, TSPAN7, KIF14, DCP2, COL1A2, G3BP1, KIF20A, STK38, AKR1C2, ZW10, SCN3A, CEBPB, AKR1C1, DSCC1, FRAT2, SSBP2,
DOCK4, CTH, CENPU, KRAS, MFAP5, LYZ, GPR88, ARRB2, INSR, SHB, RPS4Y1, ANO3, DEPTOR, TF, DNTT, IRAK3, ALDH3A1, CD14, FAR2, PDE4DIP, KLF2, IFRD1, DCK, JCHAIN, HS2ST1,
SERPINF1, HMGB2, SLC1A3, NID2, CRISP3, POLE2, STEAP1, GLUL, NOTCH3, LCK, EIF1AY, FST, FCN1, VLDLR, HBD, TMEM38B, CBS, APOC1, ZNF22, SMC5, ALOX5AP, DCUN1D4, CIAO3, MAGEB2, RNPS1,
IKZF1, EMP1, CP, RHOH, B4GALT5, RAPGEF5, LRRC15, SERINC5, KPNA2, ITM2A, RFC2, MCUR1, MYB, PDGFRL, PEG10, ISLR, PRKAR2B, YBX3, TWIST1, PSPH, CXCL1
